PPWD1
Homo sapiens, CM4AI KOLF21J CRISPRi Gene Perturbation Atlas, Harmonizome

Up-regulated genes (228):
B4GALNT3, C17orf113, CFAP65, ARHGAP29, CCDC83, SHCBP1, SAXO4, WDR87, WFDC13, DNAJA3, ADH6, LRRC74A, CIMIP3, SEC23B, ENSA, CHRNB4, LRRC66, SYT1, KIF11, SEC61A1, FCGBP, GPBAR1, MPO, NOL8, CACNA2D4,
VN1R1, RAF1, ANPEP, ZPLD1, NOC4L, OR52A5, RNASEL, RGS2, SMOC1, DNAJB7, IRX3, TNR, NXPE2, FCER2, MSGN1, SLC6A18, PCDHA13, TRHR, CCDC78, ARHGAP36, MESP1, GLIPR1, LYNX1, F2RL3, F2RL2,
CFAP20, CNDP1, PTF1A, CHD3, MFAP4, DEUP1, CLDN6, CTSB, MAMLD1, TSPAN19, LHX2, PKD2L1, MUSK, CRLF2, DRD2, LCN15, NRTN, KIAA1217, CLDN1, RUNX3, CLDN18, ZNF804B, CACNA1G, DNAH8, MAB21L3,
ITGB3, C2orf78, ADGRG1, SLC25A2, AKAP14, TMEM184A, INHA, MMP10, YIPF7, ASB15, GPR20, XKR7, SPAG8, NDRG1, CTXND1, CD22, GOLGA8N, EPX, TBX22, ZNF446, MAP1LC3B2, TSLP, TBXT, H3C3, LY6G5C,
PCP2, PLPP1, ACRBP, PPY, SPINT2, LOC124902436, PGBDF, ENTPD2, NPIPB9, C11orf91, CXADR, B3GNT9, SLC6A20, C2, TRIM17, CHRNA10, EDN1, TTC16, TMEM272, SERPIND1, SH3GL3, MAP3K19, PCDHGC3, SFTPB, TP53INP2,
PITX3, RASA4B, CCN3, GARIN6, PCDHA11, FLRT3, ALOX5AP, NUP42, ATF7, GABRB1, RORC, AP5S1, NELL1, PAK1, CA4, MIER1, TNFSF4, TRPM5, CBX1, DHTKD1, CLCN1, NFYC, TOMM20L, SHISA7, ETV5,
SLC16A11, EXTL3, SNTB2, ALDH1A2, PRSS50, CFHR5, SP6, MYCBP2, SBSN, AADACL3, PCDHGA7, CSDC2, WDR90, FOXD4L5, RNF213, PADI2, PLK1, KCTD4, SLAMF6, AXIN1, KIF2B, SLC23A2, ARID2, DDI2, PHKB,
HIC1, FGL1, TTLL13, THEMIS, LDLRAD4, KCNA7, ERBIN, EIF2S3B, ZNF99, AOAH, PHLDB3, RACGAP1, RAB40A, SLC25A24, ZNF396, CASR, HKDC1, KLHDC8B, TTC9B, PRKX, TRPA1, TMPRSS13, SEZ6L, CBFA2T3, LRRC15,
OTUD3, GPR151, HSD3B7, C5orf47, LOC107986837, CCER2, STKLD1, SPINK4, ZNF804A, C11orf96, MYH15, CPED1, ZNF70, EFCAB14, TMIGD3, SPDYE2B, SERPINB8, PRPH2, PDK1, BAIAP3, TMEM151A, HLA-DQA1, BMP8A, LMX1B, C1orf53,
HGD, PRR19, SLC31A2
